Organism: Mus musculus
Source: Enrichr library RNAseq Automatic GEO Signatures Mouse
Set type: genes differentially expressed between conditions of a GEO RNA-seq study

Up-regulated or higher (250):
Mcm10, Pola2, Cdh20, Mpdz, Usp1, G3bp1, Tbata, H2ac6, Cdc45, Smc2, H2bc24, Fanca, H1f3, Spag5, Cdk6, Ttf2, Tpx2, Rassf3, Knl1, Tacc3, H2ac19, Thop1, E2f8, H1f1, Uhrf1,
Smo, Chtf18, H4c11, Nasp, Dek, Rpa2, Rpa1, Boc, Col9a3, Gli2, Pald1, Sfrp1, Cdca8, Mybl2, H2ac22, Dtl, Atad2, Hjurp, H4c3, Kif20a, H1f5, H2ax, Pole, Kif11, Cxcr4,
Cbx2, Asf1b, H2bc6, Septin8, Ptgfrn, Nuf2, H4c4, Mcm2, Mxd3, Dlgap5, Nusap1, Zfp367, Tyms, Ticrr, Lig1, Tmpo, Pold2, Umps, H2ac20, Hmgb2, Rad54l, H2bc11, Iqgap3, Fignl1, Myod1,
H3c7, Pold1, Grb10, H2bc15, Cdk1, Rfc3, Cad, Gmnn, H4c6, Pfas, Plk4, Lrig3, Fancd2, Dna2, Cdc6, Ccnf, Dut, H2az1, Cdca7, Hmgn2, Kif15, H3c4, Polq, H2bc4, H3c1,
Gart, Gm15387, Timeless, Prim1, H3c10, Gm8203, Pclaf, Mthfd1, H4c12, H3c8, Dnajc9, Ipo5, Gpr153, H2bc3, H4c2, Dctpp1, Gsg1l, H2ac4, Dnmt1, Pmf1, Selenoh, Eme1, Kpna2, Chaf1b, Nmral1,
Kntc1, Msh6, Idh2, Rbl1, Psat1, Ung, H2ac12, Ndc80, Mcm6, Rrm1, Brip1, Aurka, Mns1, Cenpm, Racgap1, H2ac13, Ubr7, Skp2, Chek1, Rad51ap1, Ect2, Incenp, H2bc9, Tuba1b, H2ac8,
Topbp1, Mcm7, Fen1, Mms22l, Clspn, Ncapg2, H4c18, Ppil1, Pimreg, Brca1, Anln, Ckap2l, Ran, H2bc18, Pola1, H3c2, Loxl1, H4c8, Atad5, Mcm3, Angptl2, H3c13, Plekho2, Gins2, H2bc22,
H2bc12, H3c6, Lap3, Cdkn2c, Ccna2, Rcc2, Paics, H3c15, Aurkb, Cdca7l, Plk1, Melk, Tcf19, Rrm2, H2bc8, H2ac10, H2ac15, H2bc7, Top2a, Cdt1, H4c1, Chaf1a, H1f2, Cdca2, Ncaph,
Ccnd2, Kif18b, Ccnb1, Pole2, Kif4, H2ac11, Rfc5, Slc29a1, Tk1, Prc1, Tedc1, Exo1, Hells, Pbk, Dhfr, Psmc3ip, Vars1, Lbr, Plxnb2, Mcm5, Fbxo5, Irs1, HIST1H2AP, Smc4, Mcm4,
Phgdh, E2f7, Pask, Bok, Foxm1, H3c3, Wdhd1, Pcna, Tipin, Slfn9, H2bc13, Kif22, Bub1b, E2f1, Espl1, E2f2, Cdc20, Gpc1, H2bc14, Tead2, Islr2, Cdk2, Ccnd1, Cdca5, Wdr76

Down-regulated or lower (250):
Lilrb4a, Syngr1, Plch2, Saa3, Syt2, Adgrl3, Syt1, Rgs2, Gm12895, Col1a2, Gad1, Ccl2, Dpp6, Snap25, Ppfia2, Atcay, Axin2, Cntn1, Cd44, Nid1, Serpina3n, Cyria, Slc15a3, Camk2n1, Atf3,
Sv2a, Mpeg1, Dpysl3, Fam78b, Trpv2, Ier3, Ndrg4, C1qc, Bmerb1, Nrp2, Cntfr, Pde4b, Prickle2, Sparc, Atp1a3, Tbc1d30, Gdpd5, Skor1, Kcnd2, Trnp1, Pid1, Gm12896, Rora, Pde2a, Syt7,
Slc7a11, Syt4, Abca1, Ptprz1, Plek, Rab3c, Ppm1h, Mindy2, mt-Atp6, Rusc1, L1cam, Marchf1, Tubb2a, Rims1, Mgst3, Marchf4, Adarb2, Shc3, LHFP, Ube2ql1, Cybb, Luzp2, Cabp1, Kcnq5, Snap91,
Cp, Ctsc, Ncan, Rac3, Chrna3, Dnajc6, Celf4, Ptgs2, Gabra2, Cacna1a, Stmn4, Arpp21, Cbarp, Gabrg2, Trim66, Mturn, Sv2c, Rnasel, Spp1, Rabgap1l, Prkcb, Jdp2, Aplp1, Jph4, Chl1,
Mpp2, Pde10a, Nefm, Gabbr1, Pitpnm1, Ptpn5, Slc2a13, Pik3cd, Thra, Rgs7bp, Slc17a6, Enpp2, Flot1, Stxbp5l, Pcp2, Atp1b1, Ctsb, Itpr1, Plat, Neurod2, Vxn, Myt1l, Jup, Spock2, Tnfrsf1b,
Grik2, Gaa, Rusc2, Akap7, Rasgef1c, Sesn2, Rell2, Pcdh9, Ca8, Prdm8, Micu3, Plppr3, Ryr3, Egr1, Wscd2, Rcan2, Lcp1, Sst, Cacna1e, Erbb4, Cd14, Dusp5, Xkr4, RP23-402O17.1, Plk2,
Nebl, Plcb1, Dusp8, Lrrn3, Dusp4, Gbp2, Tfap2b, Fos, Pcsk5, GM10160, 6430548M08Rik, Lsamp, Zmat4, Mapt, Scg2, Sgip1, Junb, Dact1, Kcna2, Prxl2b, Slc1a1, H2-K1, Adgre1, Lynx1, Camk2d,
Zfp280d, Camk4, Zfyve28, Cd200, Trim67, Crebrf, Anks1b, Reep2, Pcp4, Tnr, Pgm2, Dcn, Tspan7, Kcnk2, Actl6b, Galr1, Slc6a1, Slc11a1, Chgb, Slfn2, Zbtb4, Eef1a2, Gpr17, Sgk1, Kcna1,
Nefl, Lrp1b, Slc6a6, Col3a1, Thbs1, Srgap3, Apoe, Irf7, Rwdd3, Phactr3, Sema4g, Cnr1, Dner, Fabp3, Astn2, Igf2, Grm1, B3galt2, Ccser1, Cacna2d1, Acod1, Pak3, Sfxn3, Stard10, Lamb1,
Olfm1, Clstn3, Mmp3, Sez6l2, Nmnat2, Hivep3, Cxcl1, Shank1, Ifit3, Gm29216, Il16, Pak1, Vgf, Kif5a, Gpr162, C3ar1, Esrrg, Calb1, Slc2a3, Lin7a, Col5a3, Lrrtm3, Eomes, Prkcz, Casd1

Gene list: Sonic Accelerates Replication Medulloblastoma GSE147410 2
Study: GSE147410
